Organism: Homo sapiens
Source: Enrichr library LINCS L1000 Chem Pert
Set type: genes differentially expressed after treatment with a drug or compound
Resource: https://clue.io/

Up-regulated or higher (27):
- NRF1 (nuclear respiratory factor 1)
- NTRK2 (neurotrophic receptor tyrosine kinase 2)
- PCBD1 (pterin-4 alpha-carbinolamine dehydratase 1)
- DTNA (dystrobrevin alpha)
- HAVCR1 (hepatitis A virus cellular receptor 1)
- COPS8 (COP9 signalosome subunit 8)
- TCF12 (transcription factor 12)
- DSG2 (desmoglein 2)
- FOXM1 (forkhead box M1)
- ATP6V1C1 (ATPase H+ transporting V1 subunit C1)
- CASP6 (caspase 6)
- HSPG2 (heparan sulfate proteoglycan 2)
- BET1 (Bet1 golgi vesicular membrane trafficking protein)
- ETF1 (eukaryotic translation termination factor 1)
- NRSN2 (neurensin 2)
- BEX4 (brain expressed X-linked 4)
- PMM2 (phosphomannomutase 2)
- BMP3 (bone morphogenetic protein 3)
- NRTN (neurturin)
- FN1 (fibronectin 1)
- ITGBL1 (integrin subunit beta like 1)
- TNFRSF4 (TNF receptor superfamily member 4)
- PDE4DIP (phosphodiesterase 4D interacting protein)
- DFFA (DNA fragmentation factor subunit alpha)
- DHRS7 (dehydrogenase/reductase 7)
- SMC1A (structural maintenance of chromosomes 1A)
- ASB4 (ankyrin repeat and SOCS box containing 4)

Down-regulated or lower (46):
ADAMTS8, ADCY2, AKT1, ALDH4A1, ANGPTL2, ASF1A, ASGR2, ATP2B1, CACNA1I, CCL18, CPNE6, DPYSL4, EXT2, FAM149B1, GHR, GNAT1, HFE, HLA-DRA, HTR3A, ITGA8, JMJD7, KAT7, KRT31, LILRA6, NKAPD1,
POLR1HASP, PRY, PTPN6, RUVBL1, SNCA, STIMATE, TMEM230, ZNF783, ZNF79, ZNF839, ZNF84, ZNF93, ZNHIT1, ZNHIT2, ZNHIT6, ZP2, ZRSR2, ZSCAN12, ZSCAN16, ZYX, ZZEF1

Gene list: CPC013 ASC 24H-BRD-U68942961-10.0
